Organism: Mus musculus
Source: Enrichr library RummaGEO DrugPerturbations 2025
Set type: genes differentially expressed after treatment with a drug or compound
Resource: https://rummageo.com/

Up-regulated or higher (155):
Ppat, Ly9, Fancl, Slc38a6, Rhoh, Macrod1, Ddhd2, Pcdhga11, Klf12, Phf20, HLA-DOB, Mccc2, Ivns1abp, Anp32e, Pfn2, Fyco1, Dcbld1, Mkrn2os, Bclaf1, Phc3, Herc1, Gabra3, Capn11, Gamt, Frmpd3,
Hnf1a, Adig, Casq2, Uggt2, Fbxo8, Dpysl2, Epb41l4b, Ankef1, Ankrd17, Plscr3, Epm2aip1, Psph, Lmx1b, Adamts15, Marveld2, Col8a2, Cdcp1, Trim68, Cdh23, Dusp16, Tatdn3, Amn1, Fev, Dnah17, Rbbp8nl,
Eps8l1, Fam187b, Cwf19l1, Lcorl, Trpm2, Isl1, Rsl1d1, Pax5, Il1rl2, Faxdc2, Kcnd1, Sec22a, Vps45, As3mt, Usp9x, Il11, Jmjd8, Chd8, Tex10, Exph5, Ca1, Lpxn, Fmo1, Cryab, Pou2f2,
Katnip, Cnot6l, Perm1, Slc10a1, Pik3r3, Ptrh2, B3glct, Mtif2, Epb41l5, Cxadr, Usp32, Rrm2b, Far2, Celsr2, Nsd1, Chrnb3, Nxnl2, Prc1, Elmod2, Mettl4, Gemin5, Zfp672, Prdm9, Fam228b, Cimip2a,
Gpatch2l, Iqcn, U2surp, Lyst, Cdh17, Trpm7, Chrna2, Fktn, Mtm1, Hypk, Nit2, Nr3c2, Ipo7, Gpr183, Itga4, Mettl5, Mkln1, Epc2, Ccdc170, Ccl25, Fchsd2, Camk2b, Dis3l2, Fbxo11, Aldh1a2,
Thoc2, Mrpl50, Ate1, Kdm4d, Fam163a, Slc15a2, Coq7, Asxl2, Pibf1, Ocrl, Tbx18, Tasor2, Rab13, Ccdc116, Ncapg, Eda, Pelp1, Cubn, Zdhhc17, Rhot1, Cpne8, Cnot1, Zcwpw1, Zfp407, Cdk5rap1,
Tvp23b, Aurkb, Rnf121, Sgip1, Dhx57

Set: GSE173840 1 V 0 DOXORUBICIN MOUSE
Study: GSE173840
